Set: Heterocronic Parabiosis Yg Manfhet GSE123117 2
Species: Mus musculus
Database: Enrichr library RNAseq Automatic GEO Signatures Mouse
Study: GSE123117
Set type: genes differentially expressed between conditions of a GEO RNA-seq study

Up-regulated or higher (250):
Abcc9, Abcd2, Abhd2, AC125149.3, AC149090.1, Acot4, Adamts10, Adamts2, Adamts5, Adamtsl2, Adamtsl3, Adora1, Aldh1a3, Aldh1b1, Angel2, Angpt2, Angptl2, Anxa1, Apol7b, Apol9a, Apol9b, Ar, Bche, Bgn, Blnk,
Capn6, Cc2d2a, Ccbe1, Ccdc171, Ccdc3, Ccn2, Cd300lb, Cd63, Cdh18, Cdh19, Cfap53, Chaf1b, Ciart, Cimip3, Clec1a, Clip3, Col6a1, Col6a2, Col6a3, Cpeb1, Cplane1, Cpsf4, Cpz, Cryl1, Csprs,
Ctbs, Ctsb, Ctsk, Cux2, Cx3cr1, Cygb, Cyp2a22, Cyp2a4, Cyp2c38, Cyp2c39, Cyp2g1, Cyth1, Dbp, Dclre1a, Dcn, Dhtkd1, Dkk3, Dmrta1, Dsg1c, Ednra, Efemp1, Efna5, Ehbp1l1, Emp1, Emp2,
Endou, Enpp1, Enpp6, Epha1, Eya4, Fam180a, Fbln7, Fbxo40, Flvcr2, Fundc2, Gabra3, Gal3st1, Galnt15, Ggt5, Gm15433, Gm2619, Gm44245, Gm44911, Gm5108, Gm7609, Gpat2, Gpat3, Gpnmb, Gps2, Gpx3,
Grid1, Gsta2, Gvin-ps3, H2-M2, H2-Q1, Hamp, Havcr2, Hexb, Hey1, Hgsnat, Hhipl2, Hnrnpa1, Hnrnpd, Hoxb4, Hsd17b13, Ifi44, Igfbp3, Ighd, Ighv1-72, Igkv4-55, Il1rn, Inf2, Inpp5b, Irak1bp1, Itpripl1,
Kank2, Kcnj8, Kctd12b, Khdrbs1, Kiz, Klf1, Lhx2, Loxl1, Ltbp4, Mamdc2, Manea, Matn2, Mdfic2, Mfge8, Mical1, Mmp12, Morc3, Mrc2, Mthfd1l, Naip2, Nav2, Ncam2, Nebl, Nmnat3, Noct,
Nop53, Npm1, Nqo1, Nr2f2, Nrg4, Ntrk2, Olfm3, Olfml3, Or2ag2b, Or5m11b, Osbp2, Pamr1, Papln, Patz1, Pbx1, Pcsk4, Pdgfra, Pdgfrb, Per3, Pianp, Pla2g7, Pmepa1, Podn, Pou2af2, Ppif,
Prelid2, Prkab1, Pwwp3a, Rad50, Ralgps2, Rassf5, Rbm3, Rfx5, Rgs4, Ric3, Rin2, Rin3, Ripor3, Rnf145, Robo2, S1pr5, Saa3, Cd36, Scube1, Serpina6, Serpinb1a, Serpinb8, Setbp1, Setd4, Shisa3,
Sipa1l2, Slc16a5, Slc22a26, Slc22a27, Slc28a1, Slc2a4, Slc2a9, Smad6, Smim24, Smoc2, Sp140, Srsf5, Sspn, Steap2, Sulf2, Susd2, Synpo, Sytl1, Tbc1d4, Tbkbp1, Tcf21, Tef, Tgfbi, Timp1, Timp2,
Timp3, Tm4sf1, Tmcc3, Tmem51, Tmem71, Tnfrsf19, Tnfsf10, Tnfsfm13, Tns3, Tnxb, Trim30d, Trim56, Trim59, Trim80, Ubtf, Unc5b, Upp2, Zap70, Zbtb22, Zc3h6, Zfp275, Zfp524, Zfp865, Zfpm2, Zyx

Down-regulated or lower (250):
Aars1, Aasdhppt, Abcb10, Abcg2, Abhd5, Acnat1, Acsl1, Actl6a, Adck5, Adh6-ps1, Ahcyl2, Aox3, Ap2a2, Asb13, Atg9a, B4galt7, Blcap, Bltp1, Bmal1, Bpgm, C6, Ca3, Capn15, Ccnf, Cd163,
Cdh1, Ces2c, Ces3a, Ces4a, Chrna2, Cib1, Clcn6, Clec16a, Clock, Clpb, Cltb, Cnih1, Col13a1, Col27a1, Cpeb2, Cul2, Cux1, Cyb5b, Cyp1a2, Cyp2d9, Cyp2j6, Cyp4a12a, Cyp4f17, Cyp51, Cyp7b1,
Ddc, Desi2, Dexi, Dhcr7, Dnmbp, Dph1, Dpy19l1, Dynll1, Eci1, Edem3, Ell2, Elovl3, Ern1, Fam222b, Fdps, Fermt2, Flrt1, Gale, Gbf1, Gm10600, Gm13301, GM20390, Gm20523, Gm21988, Gm37240,
GM43738, Gm4952, Gm4956, Gm5859, Gpd1, Gpr137, Grhpr, Gstp1, Gucd1, Gulo, H6pd, Hacl1, Hao1, Hax1, Hdhd5, Herc2, Hexim1, Higd1a, Hmgcs1, Hsd17b12, Hsd17b2, Hsd17b7, Hsd3b5, Hsd3b7, Hspa13,
Hspa1a, Iars1, Idi1, Inhbc, Insig1, Insig2, Ipo13, Irf6, Itga10, Itpa, Kbtbd8, Kdm5c, Keg1, Klhl2, Kynu, L3mbtl2, Leo1, Lifr, Lmtk2, Lrfn3, Lrig1, Lss, Lurap1l, Mapk1ip1l, Mbl1,
Med12l, Megf9, Mettl26, Mical2, Mmab, Mpi, Msmo1, Mthfr, Mug7-ps, Mup-ps12, Mup-ps13, Mup-ps14, Mup-ps17, Mup-ps6, Mup-ps7, Mup-ps8, Mup10, Mup11, Mup12, Mup14, Mup16, Mup17, Mup2, Mup21, Mup15,
Mup7, Mup8, Mup9, Mvd, Mvk, Nars2, Ncbp1, Ndufb3, Neo1, Nfil3, Nhsl1, Nme2, Nme6, Nop16, Npr3, Nrp1, Nsd3, Nsdhl, Nudt7, Obp2a, Pcdh12, Pcp4l1, Pdhx, Pfkfb1, Phaf1,
Phf8, Phkb, Plaa, Pllp, Pnp, Pnrc1, Ppp2r1b, Ppp2r5b, Prdx5, Psmb3, Psmd11, Psmd13, Pxmp4, Rabgef1, Rangap1, Rbbp4, Rfxank, Rnf144b, Rnf217, Sco2, Sdc4, Selenbp2, Selenoi, Selenok, Serp1,
Serpina4-ps1, Sgsm1, Sgsm3, Shld2, Shroom2, Slc22a1, Slc22a28, Slc25a17, Mup1, Slc33a1, Slc37a3, Slc39a4, Slc45a3, Slco1a1, Acat2, Spryd7, Srpk1, Srprb, Styk1, Sult2a8, Susd4, Taf13, Taldo1, Tars1, Tars2,
Tecpr2, Tex2, Tfpi2, Tlcd2, Tmed9, Tmem147, Tmx2, Tmx4, Trp53inp2, Tsc22d3, Tspan33, Tspan7, Ttc39c, Ttpal, Tubb4b, Tubgcp4, Tuft1, Ugt2b1, Ulk2, Usp14, Wbp1, Ypel2, Zbtb21, Zbtb5, Zw10
